Organism: Homo sapiens
Source: Enrichr library LINCS L1000 Chem Pert
Set type: genes differentially expressed after treatment with a drug or compound
Resource: https://clue.io/

Up-regulated or higher (69):
CASKIN2, ATF1, COPZ2, CHMP4A, CORO1A, KAT8, LAMP2, ITSN1, FNDC4, AFF1, KLHL26, DPT, CHMP3, GFRA3, CAPN10, CCND2, DPM3, IKBKE, GJB3, ALOX5AP, ATXN2L, IGHM, MRPL24, PPIL2, CLCA2,
REX1BD, DTNA, SYNE2, EIF1AX, DICER1, CANX, CDC14B, CSF2RA, ACSBG1, NPAS1, ATP2B3, AP2B1, CLEC1B, APMAP, RBM6, CTAGE11P, SHC1, HAVCR1, AKAP13, CAPRIN1, HNRNPH3, ACBD3, RAC2, HLA-DRA, BAG3,
ASIC2, PRAMEF11, ALDH7A1, ABCB6, TJP1, CWC25, FBXO11, LSM14A, DDR2, CD3E, ADAM17, YME1L1, RECK, ALPK1, COPZ1, CALM1, MIF, BZW1, ESD

Down-regulated or lower (21):
ACSF2, API5, C6orf62, CAPN6, CDK10, CEBPE, DDT, DERA, ECEL1, FHL2, FOXP3, H3C12, HERC6, NR2E3, NRG1, PIK3R3, PVALB, PVR, SMYD3, TMEM267, TOMM70

Gene list: CPC019 A375 6H-BRD-K74486276-10.0
